Gene list: CB-73-MJ69_0.1uM
Species: Homo sapiens
Database: Harmonizome dataset NIBR DRUG-seq U2OS MoA Box Gene Expression Profiles
Description: Dose=0.1uM, AC1LA18U, HIF prolyl hydroxylase-1 inhibitor targeting P4HA1, P4HB, P4HA2, EGLN1, P4HA3 (Novartis, 459803)
Link: https://pubchem.ncbi.nlm.nih.gov/compound/459803
Set type: drug perturbation
Association: gene-drug perturbation associations by differential expression of gene following drug perturbation
Measurement: gene expression by RNA-seq

Increased expression (5):
PDIA4 SERP1 TPI1 ATP5MC1 NT5DC2

Decreased expression (1):
- MTAP (methylthioadenosine phosphorylase)
